# LJP005 MDAMB231 24H-XMD16-144-1.11

Organism: Homo sapiens
Source: Enrichr library LINCS L1000 Chem Pert
Set type: genes differentially expressed after treatment with a drug or compound
Resource: https://clue.io/

Up-regulated or higher (13):
- CPM (carboxypeptidase M)
- NEDD4L (NEDD4 like E3 ubiquitin protein ligase)
- TMEM45A (transmembrane protein 45A)
- ARG2 (arginase 2)
- TXNIP (thioredoxin interacting protein)
- MAGEA3 (MAGE family member A3)
- BPHL (biphenyl hydrolase like)
- F11R (F11 receptor)
- PLEKHB1 (pleckstrin homology domain containing B1)
- DYRK3 (dual specificity tyrosine phosphorylation regulated kinase 3)
- RPS6KA2 (ribosomal protein S6 kinase A2)
- TOB1 (transducer of ERBB2, 1)
- PLPP3 (phospholipid phosphatase 3)

Down-regulated or lower (29):
AQP1, ARHGDIB, CCNE2, CDC45, CLTB, CSE1L, CXCL14, ENPP2, FABP7, FEN1, GINS2, GNAS, HOPX, LMNB1, MCM3, MCM4, MCM5, MCM6, MET, MGP, NIBAN1, POSTN, PPA1, PSMB9, RRM1,
S100A2, SPATS2L, TNFSF10, VCAN
